Organism: Homo sapiens
Source: Enrichr library LINCS L1000 Chem Pert Consensus Sigs
Set type: genes differentially expressed after treatment with a drug or compound
Resource: https://maayanlab.cloud/sigcom-lincs/#/Download

Up-regulated or higher (247):
ABCF1, ACOT7, AEBP1, AGR2, AHCY, ALDH1A3, ALDH5A1, AMIGO2, ANO1, APOL1, ARNT2, ASPN, ASRGL1, ATAD2, B4GAT1, BHLHE41, BID, BRCA1, CADM1, CALD1, CASP2, CCNE1, CCNE2, CCP110, CD40,
CD83, CDC25A, CDC45, CDC6, CDH1, CDK1, CDK2, CDK2AP1, CDT1, CENPM, CENPU, CFB, CHAF1A, CHAF1B, CILP, CKB, CNN1, CNN3, CNP, COL10A1, COL11A1, COL15A1, COL1A2, COL3A1, COL5A1,
COL5A2, COL6A1, COL6A2, COL6A3, COL8A2, COMP, CPE, CSE1L, CSGALNACT1, CTPS1, CTSK, CTSZ, CXCL10, CXCL11, CXCL9, DCN, DDX21, DEGS1, DEPTOR, DHFR, DNAJA1, DNAJC9, DNMT1, DONSON, DPT,
DPYSL3, DSCC1, DTL, E2F8, EGR3, EIF5A, EPCAM, EZH2, FAM111A, FANCG, FANCI, FAP, FBLN1, FBN1, FEN1, FGFR2, FOSB, FZD6, GBP1, GGCT, GINS1, GINS2, GJA1, GLO1, GNA11,
GPX7, GREM1, GUCY1A1, HAT1, HELLS, HLA-B, HLA-DQA1, HLA-DQB2, HLTF, HNRNPL, HOXB2, HOXB6, HOXB7, HSPH1, IDH2, IDH3A, IDO1, IFI6, IFRD2, IPO5, ISG15, ISYNA1, JAG1, JPT2, KANK2,
KRT13, LEF1, LGALS3BP, LIG1, LRIG1, LRRC15, LTB, LTBP3, LUM, LYZ, MCM10, MCM2, MCM3, MCM4, MCM5, MCM6, MCM7, MDK, MGP, MLF1, MMP11, MMP12, MSH2, MSH6, MSX1,
MTCL1, MX1, MXRA5, MYBL2, MYH10, MYRF, NAAA, NBL1, NCAPD3, NFE2L3, NID1, NID2, NKX3-1, NLRP2, NME4, NR4A1, NR4A2, NUAK1, NUDC, NUP107, NUTF2, NXN, OAS3, P4HB, PAICS,
PAK1, PCNA, PDGFRL, PDLIM3, PDZRN3, PIDD1, PLAT, PLOD2, PLXNC1, PNN, POLA2, POLE, PPP2R1B, PRAME, PRKDC, PRRX1, PSMC3, RAD51AP1, RAMP1, RANBP1, RFC2, RFC4, RFC5, RNF144A, RRM1,
RRM2, RRS1, RSAD2, RUSC1, S100A7, SAMM50, SCUBE2, SDF2L1, SEMA3C, SERPINB9, SERPINF1, SFRP4, SLC25A14, SLC37A4, SNRNP25, SPARC, SPARCL1, SPON2, SRSF7, STAT1, STC1, STEAP1, STT3A, SULF1, TAP1,
TCIRG1, TFDP1, TFRC, THBS2, THY1, TIAM1, TIMELESS, TMC5, TMEM109, TMPO, TNFSF10, TOR3A, TPM2, TUBB, TYMS, UBR7, UCP2, UNG, XRCC6, ZBTB18, ZFPM2, ZWINT

Down-regulated or lower (243):
ABCB1, ABHD4, ABLIM1, ADGRG2, ADH1B, ADO, AKR1B10, AKR1C2, AMMECR1, ANPEP, AOX1, ASCL1, ASS1, ASXL2, BASP1, BAZ2B, BBOX1, BCL3, BEX1, BLVRB, BTG1, CA12, CAB39, CBS, CCDC28A,
CCNG2, CD14, CD163, CD59, CDA, CDC20, CDC42EP3, CDK17, CDK19, CDKN1B, CEBPB, CGRRF1, CHD7, CHI3L1, CHIC2, CHRDL1, CKS2, CLCA1, CLEC3B, CLIC5, CNOT4, CRABP1, CRABP2, CRK, CRYAB,
CRYBG1, CSRP1, CTH, CTNND1, CTSD, CXCL12, CYB5A, CYP1A1, CYP51A1, DAAM1, DDIT3, DENND1B, DNAJB2, DNAJB9, DOK5, DUSP3, DYRK4, E2F5, EFEMP1, EIF1, ELF5, ELL2, EXT1, FABP1, FCGBP,
FGG, FKBP1B, FLRT3, FOLR1, FOXD1, FOXJ3, FTH1, FZD2, G6PD, GABARAPL2, GAP43, GCLM, GOLPH3L, GPX3, GRN, GSTA4, HBP1, HMGCS1, HMGCS2, HMOX1, HOPX, HTATIP2, IGFBP4, INSIG1, IRF2,
JUND, KIF20A, KLF7, KLK5, KRCC1, KRT14, KRT15, KYNU, LASP1, LEPROT, LGALS3, LGALS4, LPCAT1, LPIN1, LPL, LRIF1, MCTP1, ME1, MEX3C, MGLL, MNT, MS4A1, MS4A3, MSMO1, MT1E,
MT1F, MT1G, MT1H, MT1HL1, MT1M, MT1X, MT2A, MUC2, MXI1, MYC, NAMPT, NCF2, NCOA3, NDUFA3, NEBL, NES, NPC2, NR2F2, NRCAM, OPN3, OXTR, PCGF1, PEG10, PELI2, PHLDA1,
PLK1, PMP2, PNMA2, PPBP, PPP2R2A, PPP2R2B, PRAF2, PRDX1, PTEN, PTHLH, PTPRO, PTX3, PYROXD1, RAB8B, RAB9A, RABAC1, RAD23A, RAP2A, RBM47, RBP4, RFTN1, RHOB, RMND1, RNASE1, RNF44,
RPP38, RPRD1A, RPS6KA2, RRAGC, RYBP, S100A11, S100A12, S100A14, S100P, SATB2, SCG5, SCGB1A1, SEC62, SELENBP1, SERPINA3, SERPINB2, SGPP1, SHOC2, SIPA1L1, SLC30A1, SLC38A1, SLC39A8, SLC75A1, SLC7A11, SLPI,
SMAD2, SNCA, SOS2, SPINK4, SPP1, SQSTM1, SSBP2, STAT6, SULT1A1, SYT11, TAB2, TANK, TFPI, TGFBR3, TGIF1, TIMM22, TIPARP, TM4SF1, TMEM176A, TMEM176B, TNNT1, TOX, TPP1, TSC22D1, TSC22D3,
TSPAN7, TXNRD1, UBE2S, UCHL1, UFM1, VAMP8, VAPA, VAT1, VPS4B, VSIG4, WASL, WIPI1, XYLT1, ZBED2, ZFP36L2, ZNF226, ZNF277, ZYX

Gene set: Fludarabine
